24hr clomipramine
Rattus norvegicus, Enrichr library TG GATES 2020

Set type: genes differentially expressed in rat or human cells and tissues after a compound
Resource: https://toxico.nibiohn.go.jp/english/

Genes (126):
- Pla2g2d (phospholipase A2, group IID)
- Ifit1 (interferon-induced protein with tetratricopeptide repeats 1)
- Rt1-ec2 (RT1 class Ib, locus EC2)
- Cybb (cytochrome b-245 beta chain)
- Nr1i3 (nuclear receptor subfamily 1, group I, member 3)
- Hoga1 (4-hydroxy-2-oxoglutarate aldolase 1)
- Cxcr3 (C-X-C motif chemokine receptor 3)
- Pklr (pyruvate kinase L/R)
- Slc39a7 (solute carrier family 39 member 7)
- Il2rb (interleukin 2 receptor subunit beta)
- Clec7a (C-type lectin domain containing 7A)
- Akr1b7 (aldo-keto reductase family 1, member B7)
- Kifc2 (kinesin family member C2)
- Slfn9 (schlafen family member 9)
- Tlr8 (toll-like receptor 8)
- Bank1 (B-cell scaffold protein with ankyrin repeats 1)
- Ugt2b1 (UDP glucuronosyltransferase 2 family, polypeptide B1)
- Hpgds (hematopoietic prostaglandin D synthase)
- Ptpro (protein tyrosine phosphatase, receptor type, O)
- Map4k4 (mitogen-activated protein kinase kinase kinase kinase 4)
- Mx1 (MX dynamin like GTPase 1)
- Slu7 (spliceosome associated SLU7)
- Cd200r1l (CD200 receptor 1-like)
- Tifab (TIFA inhibitor)
- Slc22a30 (solute carrier family 22 member 30)
- H2-q7-ps1 (histocompatibility 2, Q region locus 7 like, pseudogene 1)
- Slfn3 (schlafen 3)
- Fer1l5 (fer-1-like family member 5)
- Tnfrsf9 (TNF receptor superfamily member 9)
- Tlr1 (toll-like receptor 1)
- Tmem144 (transmembrane protein 144)
- LOC500013
- Clec2d2l2 (C-type lectin domain family 2 member D2 like 2)
- Naa16 (N(alpha)-acetyltransferase 16, NatA auxiliary subunit)
- Gzmm (granzyme M)
- Cib2 (calcium and integrin binding family member 2)
- Tnfrsf14 (TNF receptor superfamily member 14)
- Anxa3 (annexin A3)
- Stac3 (SH3 and cysteine rich domain 3)
- Eif4ebp3 (eukaryotic translation initiation factor 4E binding protein 3)
- Fcgr3a (Fc gamma receptor 3A)
- Prkch (protein kinase C, eta)
- Ddx17 (DEAD-box helicase 17)
- Cmpk2 (cytidine/uridine monophosphate kinase 2)
- Lrg1 (leucine-rich alpha-2-glycoprotein 1)
- Qrich1 (glutamine-rich 1)
- Parp14 (poly (ADP-ribose) polymerase family, member 14)
- RT1-N3 (RT1 class Ib, locus N3)
- Cimap1b (ciliary microtubule associated protein 1B)
- Klrd1 (killer cell lectin like receptor D1)
- Slc22a8 (solute carrier family 22 member 8)
- Cenpl (centromere protein L)
- Dcn (decorin)
- AMD2
- Scd (stearoyl-CoA desaturase)
- P2rx5 (purinergic receptor P2X 5)
- Apol7a (apolipoprotein L7A)
- Cyp3a18 (cytochrome P450, family 3, subfamily a, polypeptide 18)
- Rnf152 (ring finger protein 152)
- Cep70 (centrosomal protein 70)
- Hsph1 (heat shock protein family H (Hsp110) member 1)
- Fyb1 (FYN binding protein 1)
- Dram1 (DNA-damage regulated autophagy modulator 1)
- Crem (cAMP responsive element modulator)
- Calhm6 (calcium homeostasis modulator family member 6)
- Ly86 (lymphocyte antigen 86)
- Gbp2 (guanylate binding protein 2)
- Csrp1 (cysteine and glycine-rich protein 1)
- Tcf7l1 (transcription factor 7 like 1)
- Otulinl (OTU deubiquitinase with linear linkage specificity like)
- Cxcl16 (C-X-C motif chemokine ligand 16)
- Gzma (granzyme A)
- Gsta3 (glutathione S-transferase alpha 3)
- Tsku (tsukushi, small leucine rich proteoglycan)
- Cmss1 (cms1 ribosomal small subunit homolog)
- Fn3k (fructosamine 3 kinase)
- Tspyl4 (TSPY-like 4)
- Mfhas1 (multifunctional ROCO family signaling regulator 1)
- Cd300c2 (CD300C molecule 2)
- Acsl3 (acyl-CoA synthetase long-chain family member 3)
- Cd300a (Cd300a molecule)
- Ifit2 (interferon-induced protein with tetratricopeptide repeats 2)
- Cxcl13 (C-X-C motif chemokine ligand 13)
- Ptpn18 (protein tyrosine phosphatase, non-receptor type 18)
- Fam13b (family with sequence similarity 13, member B)
- Raph1 (Ras association (RalGDS/AF-6) and pleckstrin homology domains 1)
- LOC100366216
- Cd37 (CD37 molecule)
- Prkcb (protein kinase C, beta)
- Kat6b (lysine acetyltransferase 6B)
- Tyrobp (transmembrane immune signaling adaptor Tyrobp)
- Hck (HCK proto-oncogene, Src family tyrosine kinase)
- RT1-Ba (RT1 class II, locus Ba)
- Ptgs1 (prostaglandin-endoperoxide synthase 1)
- Irf9 (interferon regulatory factor 9)
- Ptprc (protein tyrosine phosphatase, receptor type, C)
- Lox (lysyl oxidase)
- Stat1 (signal transducer and activator of transcription 1)
- Cops9 (COP9 signalosome subunit 9)
- P2ry12 (purinergic receptor P2Y12)
- Cd86 (CD86 molecule)
- LOC100911030
- Anxa7 (annexin A7)
- Fam111a (FAM111 trypsin like peptidase A)
- Ppih (peptidylprolyl isomerase H)
- Dock10 (dedicator of cytokinesis 10)
- Ccl5 (C-C motif chemokine ligand 5)
- Akr7a3 (aldo-keto reductase family 7 member A3)
- Coro1a (coronin 1A)
- Trim24 (tripartite motif-containing 24)
- Abhd3 (abhydrolase domain containing 3, phospholipase)
- Slc6a6 (solute carrier family 6 member 6)
- Golm1 (golgi membrane protein 1)
- LOC102551211
- Lypd8l1 (LY6/PLAUR domain containing 8 like 1)
- Oasl2 (2'-5' oligoadenylate synthetase-like 2)
- TRIM30E-PS1
- Ednra (endothelin receptor type A)
- Tstd3 (thiosulfate sulfurtransferase like domain containing 3)
- Gpnmb (glycoprotein nmb)
- Cabcoco1 (ciliary associated calcium binding coiled-coil 1)
- Slfn2 (schlafen family member 2)
- Exosc3 (exosome component 3)
- Csf1r (colony stimulating factor 1 receptor)
- Itgae (integrin subunit alpha E)
- Tbl1xr1 (TBL1X/Y related 1)
